Anacetrapib
Homo sapiens, Harmonizome dataset DeepCoverMOA Drug Mechanisms of Action

Link: https://pubchem.ncbi.nlm.nih.gov/compound/11556427
Set type: drug perturbation
Association: gene-small molecule associations by differential expression of gene following small molecule perturbation
Measurement: protein expression by mass spectrometry

High expression (100):
C7, DNAH6, KMT2B, KSR2, PPP2R3A, NPHP3, WDR70, COL11A1, COL17A1, HMGCR, TTC39A, TOX2, ITGB1BP1, SEL1L3, CREBZF, DSTYK, ZSCAN32, SLC19A2, ADCY10, CTNND2, FZD3, SH2B2, ANKRD20A4P, LIN7A, YBX3,
DBF4, HSPH1, DYNC2I1, LRFN1, PTTG1, SLC35E1, WDR20, CYB5B, SLC20A2, CCDC14, KIF27, RPL37A, TP73, SP100, FKBP1A, RAD52, KLHL8, PIGQ, ANKRD36C, CIAO2B, FOXM1, FABP6, SYNE3, CPLANE1, TPM2,
ZMYM5, TSSC4, RASSF5, C2CD3, LANCL3, CFAP410, SPSB3, TTC31, CNTRL, LSM3, SUFU, ARHGEF6, PIMREG, TMEM14C, GET1, RHOD, RHOA, GAS6, SATB1, SPCS1, KCTD12, PAH, AZGP1, ENC1, GCNT1,
SPOP, REEP4, PCTP, TMEM41B, VAMP8, TIGD5, RRAGD, HRH1, LYST, LRRC20, HMGB1, FAM135A, TRIM14, E2F2, JOSD1, FMNL1, VIM, BRSK2, BAIAP2, METTL9, FBRSL1, HSPBAP1, EEPD1, DHRSX, ARHGEF4

Low expression (99):
- HMCN1 (hemicentin 1)
- TMX2 (thioredoxin related transmembrane protein 2)
- NLGN2 (neuroligin 2)
- CPE (carboxypeptidase E)
- MACF1 (microtubule actin crosslinking factor 1)
- TMEM200A (transmembrane protein 200A)
- PHLDB3 (pleckstrin homology like domain family B member 3)
- SRD5A3 (steroid 5 alpha-reductase 3)
- PRDM2 (PR/SET domain 2)
- FGG (fibrinogen gamma chain)
- COL14A1 (collagen type XIV alpha 1 chain)
- PLIN2 (perilipin 2)
- ANKS6 (ankyrin repeat and sterile alpha motif domain containing 6)
- ZNF839 (zinc finger protein 839)
- ADIRF (adipogenesis regulatory factor)
- PLA2G6 (phospholipase A2 group VI)
- APLF (aprataxin and PNKP like factor)
- HBA1 (hemoglobin subunit alpha 1)
- PRG4 (proteoglycan 4)
- NDUFS6 (NADH:ubiquinone oxidoreductase subunit S6)
- F13A1 (coagulation factor XIII A chain)
- C1orf50 (chromosome 1 open reading frame 50)
- TSTD1 (thiosulfate sulfurtransferase like domain containing 1)
- BBS1 (Bardet-Biedl syndrome 1)
- IFIH1 (interferon induced with helicase C domain 1)
- CRPPA (CDP-L-ribitol pyrophosphorylase A)
- RNF167 (ring finger protein 167)
- RFXAP (regulatory factor X associated protein)
- ELF3 (E74 like ETS transcription factor 3)
- DCHS2 (dachsous cadherin-related 2)
- FBXW8 (F-box and WD repeat domain containing 8)
- HLA-E (major histocompatibility complex, class I, E)
- TMEM177 (transmembrane protein 177)
- PCBD1 (pterin-4 alpha-carbinolamine dehydratase 1)
- TMEM39B (transmembrane protein 39B)
- SLC49A4 (solute carrier family 49 member 4)
- PSMB10 (proteasome 20S subunit beta 10)
- HCFC2 (host cell factor C2)
- FAM171A2 (family with sequence similarity 171 member A2)
- HAL (histidine ammonia-lyase)
- FN1 (fibronectin 1)
- ABRACL (ABRA C-terminal like)
- TMEM175 (transmembrane protein 175)
- GEMIN7 (gem nuclear organelle associated protein 7)
- KLHL15 (kelch like family member 15)
- PLAUR (plasminogen activator, urokinase receptor)
- ELK4 (ETS transcription factor ELK4)
- CLK4 (CDC like kinase 4)
- NIPA1 (NIPA magnesium transporter 1)
- ZNF142 (zinc finger protein 142)
- TCAIM (T cell activation inhibitor, mitochondrial)
- FGGY (FGGY carbohydrate kinase domain containing)
- SPIDR (scaffold protein involved in DNA repair)
- TRIM7 (tripartite motif containing 7)
- TTC3 (tetratricopeptide repeat domain 3)
- SULF2 (sulfatase 2)
- MKNK2 (MAPK interacting serine/threonine kinase 2)
- COA4 (cytochrome c oxidase assembly factor 4 homolog)
- NLRC3 (NLR family CARD domain containing 3)
- ABCD1 (ATP binding cassette subfamily D member 1)
- RHOQ (ras homolog family member Q)
- DEF8 (differentially expressed in FDCP 8 homolog)
- CEP89 (centrosomal protein 89)
- DBI (diazepam binding inhibitor, acyl-CoA binding protein)
- FTL (ferritin light chain)
- LRFN3 (leucine rich repeat and fibronectin type III domain containing 3)
- TVP23C (trans-golgi network vesicle protein 23 homolog C)
- CPPED1 (calcineurin like phosphoesterase domain containing 1)
- ELF4 (E74 like ETS transcription factor 4)
- BMP1 (bone morphogenetic protein 1)
- TTN (titin)
- BAHCC1 (BAH domain and coiled-coil containing 1)
- FSIP2 (fibrous sheath interacting protein 2)
- RABEP2 (rabaptin, RAB GTPase binding effector protein 2)
- CDX2 (caudal type homeobox 2)
- ZDHHC18 (zDHHC palmitoyltransferase 18)
- ANKRD40 (ankyrin repeat domain 40)
- FGFBP1 (fibroblast growth factor binding protein 1)
- PCGF1 (polycomb group ring finger 1)
- PHC1 (polyhomeotic homolog 1)
- ZNF227 (zinc finger protein 227)
- CCDC73 (coiled-coil domain containing 73)
- TMEM87B (transmembrane protein 87B)
- DNAJC1 (DnaJ heat shock protein family (Hsp40) member C1)
- RWDD2A (RWD domain containing 2A)
- TOR2A (torsin family 2 member A)
- ADAMTS7 (ADAM metallopeptidase with thrombospondin type 1 motif 7)
- ISOC2 (isochorismatase domain containing 2)
- CES2 (carboxylesterase 2)
- PRXL2A (peroxiredoxin like 2A)
- FZD2 (frizzled class receptor 2)
- LRIG2 (leucine rich repeats and immunoglobulin like domains 2)
- HOMEZ (homeobox and leucine zipper encoding)
- CBR1 (carbonyl reductase 1)
- CCDC110 (coiled-coil domain containing 110)
- IDI1 (isopentenyl-diphosphate delta isomerase 1)
- MTIF3 (mitochondrial translational initiation factor 3)
- MYL3 (myosin light chain 3)
- LPIN1 (lipin 1)
